oxybutynin
Homo sapiens, DSigDB

Evidence: expression signature from Connectivity Map microarrays

Down in HL60 cells (1):
WSB1

Up in MCF7 cells (13):
AKIP1, ATF3, DDIT4, EGR1, GDF15, IFIT1, IFIT2, MAFF, NUAK2, OASL, PMAIP1, RIGI, TNFAIP3

Up in PC3 cells (5):
IFIT1, IFIT2, IFIT3, IRF9, OASL
